Ondansetron-84 mg/kg in Water-Rat-Intestine-0.25d
Rattus norvegicus, Enrichr library DrugMatrix

Set type: genes differentially expressed in rat or human cells and tissues after a compound
Resource: https://ntp.niehs.nih.gov/drugmatrix/

Up-regulated or higher (295):
Sae1, Ada, Pmp22, Mta2, Zfp219, Erp29, Gstp1, Adora3, Stat3, Pygo2, Eef2, Exosc4, Gpr21, Ifrd2, Mpp1, Rnpep, LOC679725, LOC682217, Zfand6, Eif3g, Nsun2, Dab2ip, Papss2, Adam15, Guk1,
Psmd2, Akap17a, Ndufs7, Psmd4, Tmed9, Tnc, Rexo2, Lamp1, Pitpnm1, Actl6a, Laptm4b, Msl2, Atp6ap2, Ppie, Atp2b1, Pdlim1, Tnip1, Espn, Sert1, Hmga2, Pts, Polr1h, C1qa, Rpl39, C13h1orf115,
Kcnn4, Trim28, Coq7, RGD1563521, Usp5, Septin4, Tsc22d4, Tppp3, Comtd1, Larp7, Cisd1, Rnf19a, Baat, Gga3, Minpp1, Mvk, Rcor1, Mogs, Kgd4, Hspb6, Gars1, Fuom, Ndufa3, Hbs1l, Cnppd1,
Cuta, Gnb1, Prph, Npc2, Tmem256, H1f0, Ube2j2, Prr13, Flna, Tnpo3, S100g, Wdr1, Psme2, Atp6v0b, Mcrip2, Mif, Ehd2, Kdelr1, Mgp, Srrm2, Mgat3, Med1, Cavin3, C1qbp, Ndufaf8,
Psmd3, Atp5mc1, Pmvk, Rpl6, Rab11a, Ntmt1, Sumo3, Ubqln4, Cdipt, Pfdn1, Phb2, Glod5, Ubl3, Hrg, Mrpl28, Ndufb8, Cd74, Reg3g, Cyp51, Rab17, Ezr, Tmem176a, Lsm5, Ndufb11, Ndufb7,
Gstt3, Prap1, Anpep, Eef1b2, Mbd3, Cln6, Vdac2, Itm2c, Dis3l, Atp1b1, Cdhr5, Pdlim3, Tspan1, Tmem41a, Psmb10, Plpp2, S100a16, Hip1r, Klc4, Park7, Banf1, Rps15, Klc1, Lyar, Cldn7,
Cops9, Etf1, Tardbp, Arv1, Nlgn2, Hspa8, Thap3, Cox19, Rps3a, Ncln, Psmc2, Psmb3, Ctdsp1, Phldb1, Aph1a, Wdr83os, Dhrs11, Arrdc1, Lman1, Stmn1, Nme2, Dhrs1, Triobp, Akr1a1, Nufip1,
Akr7a3, Rnps1, Ap2m1, Fam98a, Glul, Zdhhc16, Mtarc2, Mrps35, Fbxw5, Pdlim5, Immt, Cipc, Cdh17, Tagln2, Lzts2, Cmtr1, Ndufa5, Mrpl16, Sparc, Atg101, Atp5mc3, Pecr, Dnajc15, C13h1orf116, Camk2b,
Pkig, Ube2z, Polr2i, Ttc13, Ncoa1, Samm50, Psmc4, Ubl4a, Ets2, Puf60, Itpa, Pigu, Atg16l1, Plpp3, Fam120a, Tsen34, Sparcl1, Popdc2, Sdhb, Hcfc1r1, Pgap6, Cotl1, Ciapin1, Ibsp, Cdk11bl1,
Tff3, Smtn, Stt3b, Rnf114, Tmem147, Clk4, Cops4, Cnn1, Pkp2, Sars1, Crb3, Tmod3, Mvd, Sf3b2, Adh1c, Ip6k1, Zmat2, Ppa1, Slc39a4, Mrpl17, Pacc1, Tnfaip1, Pus1, Swi5, Pabir1,
Pitpnb, Myh11, Usp3, Chst10, Uqcrc2, Cdc50b, Tpm2, Amigo3, Babam1, Rps11, Fbl, Psmd13, Eif2s1, Mpnd, Tyrobp, Ythdf1, Cxcl12, Cib1, Psme4, Diaph1, Tubb4b, Hnrnpm, Vps51, Fbxo9, Tmem222,
Tmem134, Mrps12, Tomm22, Wbp1l, Abhd2, Tns1, Urm1, Chd4, Slc40a1, Nudt16l1, Copz1, Cisd3, Ndufa10l1, Spcs3, Ankmy2, Sdf2l1, Acy1, Tacr1, Galnt2, Tmem50a

Down-regulated or lower (305):
Copg1, Slc7a9, Scp2, Pgk1, Hspe1, Ciao2a, Ephx1, Tmed2, Muc17, Fndc3a, Cyp1a1, Stap2, Ldhal1, Dpp4, Cmpk1, Cpped1, Gnai3, Prdx2, Rrbp1, Bpnt1, Gadd45a, Hipk1, Rps19, Rpl23, Tpt1,
Tmed4, Sod1, Postn, Acox1, Ndufb5, Nedd4, Casp1, Hnrnpk, Mme, Dpyd, Tfg, Glycam1, Plac8, Hnmt, Snrpel1, Cyp17a1, Cd36, Idh3a, Cept1, Idh3g, Mdh2, Hsd17b6, Abi1, Npm1, Ugdh,
Prkg2, Dlat, Rps20, Atp5f1c, Akr1c14, Agpat2, Dstn, Clic5, Gdi2, Gda, Ubqln1, Rnf5, Sdcbp, Sephs2, Calm2, Cyp3a18, Prelid1, Ppp2ca, Dynll1, Ptgr1, Snx3, Ctsc, Apoc1, Tfrc, Psmb2,
Sdhd, Cert1, Acp5, Arf5, Cfl1, Rpl12, Dnaja2, LOC685548, Ppp1cb, Gc, Tbca, Ctla2a, Atp5f1a, P4hb, LOC100910973, Krcc1, Hpgd, Kansl1l, Dgat1, Klf5, Pnrc2, Fhl1, Rpl35a, Maob, Scoc,
Cd63, Cox5a, Plaat3, Tspan8, Rpl10, Nptxr, Bri3, Nek6, Ndufb10, Echs1, Cltc, Rps17, C5h1orf210, Fabp2, Enpep, Ctss, Sec11a, Cul3, Coxfa4l3, Abhd6, Psma6, Rbm39, Ybx1, Rpl21, Bst1,
Rpl29, Mtch2, Rps10, Ltap1, Rab5if, Casp7, Ivns1abp, Btf3, Hopx, Atp5mc2, Apoe, Aldh3a2, Dusp7, Rhog, Plrg1, Arfgap3, Abhd14b, Tpm4, Hnrnpa1, Cs, Gamt, Sesn1, Selenop, Fut8, LOC366772,
Kdelr2, Copa, RT1-Da, Fmc1, Atp5pb, Itgb1, Psmb9, Gabarap, Ltbp4, Srsf11, Ostf1, Slc3a2, Tuba1b, Nptn, Irf1, Tmbim6, Fth1, Selenof, Suclg1, Rnasek, Pdcd6, Jchain, Rack1, Slc3a1, Pbld1,
Acta2, Vps29, Apoa1, Zfp36, Calml4, Rpl10a, Igfbp3, Lyz2, Zg16, Eci3, Sc5d, Alas1, Hp, Tsc22d1, Mxd4, Ak3, Atp5po, Psma1, Cstb, Tram1, Bcap31, Gsta2, Sar1b, Mpc1, Hnrnpf,
Rnf7, Acsl5, Nme1, Arg2, Ankrd13c, Rpsa, Slc7a7, Rab8a, Nnt, Sdf4, Mal2, Sub1, Atp5mf, Cyb5a, Selenow, Cldn3, Rheb, C17h6orf62-ps1, Psma4, Aadac, Slc5a1, Canx, Igfbp5, Slc31a1, Msmo1,
Uso1, Perp, Hadhb, Acadm, Scarb1, Hadh, Slc25a10, Dek, Pold4, Hsd17b2, Serpina3c, Hspa5, Ipo7, Rab11b, Timm23, Retsat, Cggbp1, Ndfip1, Cyp3a9, Otc, Cgref1, Si, Dnpep, Smim14, Arf4,
Hprt1, UGT1A6, RGD1561181, Sccpdh, Ppp1cc, Enpp3, Ak2, Alb, Rb1, Herpud1, Muc13, Marchf6, Mrps5, Sypl1, Ugp2, Dcn, Pgrmc1, Ctsz, Ube2b, Myh9, Hsbp1, Trir, Ap3m1, Dusp11, Tm4sf4,
Nherf1, Adtrp, LOC120101643, Cdc42, Vmp1, Pnrc1, Slc25a3, Fgf9, Ccdc47, Slc2a2, Pck1, Smim7, Epcam, Fos, Rab6a, Prdx1, Oxa1l, Psma2, Nfe2l2, Copb2, Fabp1, Serp1, Rps5, Comt, Ttn,
Lamp2, Cox7b, Pawr, Lgals8, Cycs
